Gene set: HMGA2 KO mouse GSE55340 sample 48
Species: Mus musculus
Database: Enrichr library Gene Perturbations from GEO
Study: GSE55340
Set type: genes differentially expressed after knockdown, knockout, mutation or overexpression of the named gene
Resource: http://www.ncbi.nlm.nih.gov/geo/

Up-regulated or higher (232):
Mcm8, Cdh3, Ncapg, Cenpe, Cdca3, Myh6, Nudt10, P4ha3, Col18a1, Brca1, Ccl11, Cep55, Cdca8, Scara3, Kif15, Ndc1, Ccne2, Exo1, Ntm, Mcm7, Spc25, Fbn2, Clspn, Lrch2, Fanci,
Lig1, Ccnf, Syndig1, Myl7, Kif20b, Cenpk, Nusap1, Ect2, H2bc18, Cnksr2, Nmral1, Ccnb1, Cip2a, Prim1, Tpx2, Mtbp, Plppr5, Cdca7, Bub1, Dlgap5, Nudt11, Calb2, Actn2, Spag5, Zdbf2,
Ptn, Phgdh, Ankrd1, Nppa, Ccne1, Fbln7, Kif11, Mcm10, Uhrf1, Stil, Ckap2l, Skp2, Bche, Dtl, Lrrn1, Fbxo48, Cenpm, Ccdc198, Hells, Ska3, Fut9, Kif23, Pola1, Birc5, Zfp804b,
Casq1, AW551984, Sgo1, Krt4, H1f10, Cdc25c, Suv39h2, Bub1b, Igfbp2, Igdcc4, Cym, Melk, Enpp3, Slfn8, Pole, Dnph1, Pcsk6, Gtse1, Cdca2, Nlgn3, Rad54b, Pclaf, Slc38a4, Lrr1, Tceal3,
Msi1, Tmem54, Esco2, Wdhd1, Cenpp, Crh, Dctd, Kbtbd6, Hoxb5, Spc24, Slc35f1, Ibsp, Kntc1, Dusp9, E2f8, Mcm3, Tnni1, Tipin, Cacna2d2, Hirip3, Hmmr, Pbk, Ttk, Clu, Plk1,
Shcbp1, Vash2, Rad54l, H60b, Ncapd2, Brip1, Sfrp2, Chaf1a, Lmnb1, Cdc20, Vcan, Lrrn3, Hbb-y, Uchl1, Synpo2, Fstl4, Prr11, Dgkk, Adamts18, Fabp7, Cdt1, St6gal2, Syce2, P2rx2, Ncapg2,
Cenpf, Capn6, Depdc1a, Rad51, H2ac4, Rps6ka6, Asf1b, Tacc3, Kif18a, Tbx20, Dapl1, Eme1, Cenpn, Pmf1, Smpx, Pole2, Mex3a, Flrt2, Psrc1, Casq2, Hs6st2, Cldn6, Fmod, Atad5, Sptssb,
Scyl3, Lum, Csrp3, Sorbs2, Akr1c18, Rnf157, Mad2l1, Espl1, H4c11, Gins1, Cdca5, Racgap1, Kif14, Rimklb, Aspm, Gen1, Cfi, Cand2, Slc38a1, Hcn4, H1f1, Trim59, Mia, Cnih2, Ndc80,
Far2, Slitrk6, Cenph, Cytl1, Pln, Cntfr, Ddias, Slc26a7, Tonsl, Kif2c, Rtl3, Ticrr, Wee1, Ercc6l, Fignl1, Hspb7, Popdc1, 2610318N02Rik, Mcm2, 2610034B04Rik, Chek1, Dhfr, Blm, Cenpi, Mcm5,
Lin7a, Dcn, Nup43, Tube1, Tcf19, Mis18bp1, Arnt2

Down-regulated or lower (368):
Ugt1a10 Saa3 S1pr1 Cd33 Ifi208 Gvin1 Irf7 Adrb2 Nfkbiz Gm20877 Gm20809 Sqor Sh2d1b1 Elapor2 Milr1 Fam216b Map6 Fpr2 Ace Vmn1r159 C1rb Ankrd37 Clec1a Ckmt1 Rasgrf2
Csf2 Gm20852 Mir223 Cd53 St6galnac5 Ifit1 Mir412 Mir485 Rab11fip1 Retnla Olr1 Trim30a Cdhr3 Mir376b Agt Igkv4-55 Trpc6 Nos2 Scube2 Cldn5 Parp3 Gbp9 Spock2 Fabp12 Sgpp2
Clec7a Dpep1 Ccl3 Rsad2 Scnn1b Sntn Tmem243 H2-T23 Tspan2 Stat1 Mir543 Il18 Kcnrg Il34 Tor3a Aox3 Lyz2 Lyz3 Inmt Trf Chia1 Mir382 Rnf213 Ear10 Nipal1
Plek Dpt Dapk2 Qpct Itgb6 Anxa3 Pard6b Xaf1 Mettl21e Cacnb4 Mme Gm20865 Gm20815 Lbp Ear2 Mir410 Reps2 Ctss Itga7 Ptprc Ifitm3 Tyrobp Ifi44 Pld4 Vaultrc5
Fpr1 Pik3ap1 Gbp2 Lgals3 Ear12 Gbp3 Serpina3c Abhd5 Osmr Pcolce2 C3 Ifi27 Mmp8 P2ry10b Pla2g4c Trpm6 Cp Ackr2 Trim12a Acoxl Mir300 Ca8 Slc36a2 Irgm2 H2-K1
AI607873 Mlc1 Dhx58 Slc39a8 Ifi213 Entrep1 Soat1 Gm20747 Slc52a3 S100a8 Ccdc3 Kcnj15 Parp14 Hp Ifi47 Hsd11b1 Akr1c14 Adcy8 Pilra Isg20 Gm20917 Sult1a1 Gramd2a Ppp4r4 Lrrk2
Cavin4 Ifi211 Rigi Ca4 Higd1b Scn3b Scgb1c1 Trim5 Cyp4v3 Napsa Plet1 Clec4n Rab27a Lims2 Igfbp6 Gal Lipg Trim12c Gdpd2 Flvcr2 Vmn2r35 Rtkn2 Serpina3n Gnmt Ear1
Pon3 Tgtp1 Slc4a5 Msln Adora2b Cyp4f18 Tfec Scgb1a1 Col4a3 Kcnj13 Lilrb4b Slc5a1 Gadd45g Sp100 Sla Gjb6 Ros1 Liph Lgals9 Ifi209 Mir369 Sftpd Ifi203 Ms4a8a Tmem100
Gsap Nupr1 F3 Ifi35 Ifit3 Pcx Atp6v1c2 Ier3 Map3k6 Ager Lrg1 Gm5431 Clec4a3 Cybb Nmur1 Lyz1 Zfp980 Hc Atp11a Itgb2 Clec2d Dipk2b Atp7b Gabrp Igsf6
Npr3 Ifih1 Cftr Chi3l1 Vgll3 Gm20806 Cd36 Tnfsf15 Gc Sphk1 Plscr2 Noxa1 Mir218-1 Ddx60 Lmo7 Cyp2e1 Adamtsl2 Irgm1 Sp110 Serpinb6b Hdc Ms4a6c Gm20854 Gbp7 Gbp4
Tecrl Phf11d Ace2 Mpeg1 Slc10a6 Vnn1 Wnt3a Mrgpra9 Pi4k2b Pglyrp1 Rasgef1a Arhgef3 Pon1 Gm5150 Tmem37 Tlr13 Mir329 Tmem71 Scel Trim16 Ccrl2 Catspere2 C6 Traf1 Arap2
Trim30d Ifitm1 Oas1b Naip5 9930111J21Rik2 Csprs Hck Wfdc17 Aqp5 Aldh1l1 Mir377 Fndc7 Tekt5 Tnfrsf4 Ly6c1 Sema7a Gipr Irf9 Ly6i Naip2 Cxcl15 Prkag3 Scnn1g Cbr2 Klra2
LOC100038947 Oasl2 Xdh Sftpa1 Rnf39 Mir380 Lrmda Abcg1 Usp18 Cblif Steap4 Aldoc Tlr8 Spon1 Pla2g1b Lpl Zbtb8b Tgm1 Pirb Ly6a Clec3b Dennd3 Cdkn2b Clca1 C1s1
Lgals3bp Mlph Pnliprp1 Ms4a6d Vnn3 Ccl9 Ccl6 Gbp11 Aqp1 D630045J12Rik Fhl5 Pira2 Lcn2 Tmem116 Cd200 Tfcp2l1 Prdm1 Dtna Cytip Mbl1 Cyp4b1 Slc22a19 Scnn1a Cst8 Lamp3
Rtp4 Samd9l Ncf1 Ssty2 S100g Scd1 Eya2 Treml4 Depp1 Arhgef38 Vmn1r114 Spink5 Sec14l3 Enpp2 Tmem120b Csf2rb Fabp5 Adhfe1
